Organism: Homo sapiens
Source: CM4AI KOLF21J CRISPRi Gene Perturbation Atlas, Harmonizome

Up-regulated genes (254):
NPR2, CCDC27, LRRC36, PRDM13, FAM9C, ABCA9, PCDHB12, CARNS1, KCNA1, COL25A1, DLEU7, PIGM, CFAP45, SPNS3, ETV3L, DPEP2, PKDREJ, HERC1, PAPSS1, CRYBA4, GOLGA8S, F13B, GCNT3, MAP3K3, DNAJC1,
LAMP3, BOLL, ATF6B, KCNN4, NCLN, OR51B2, PRCP, SLC46A3, SRSF12, SLC34A1, BRD10, PAX6, FGF4, TMEM151A, SPDYE9, OR2D2, LCNL1, PCDHGA12, PCP4L1, PCDH12, DCN, SLC30A3, POU2AF1, ENPP6, CDH5,
ASTL, GJB7, SLC36A2, DENND5A, COL8A2, DNAI2, POGK, ELAVL4, SLC25A45, PTBP1, RBMX2, XXYLT1, SYS1, TBC1D28, MGP, TM4SF19, PHYHIPL, GPAT2, SCGB1A1, ADGRG3, C7orf57, GOLGA6L7, ALDH8A1, LMX1B, TTC24,
SERTM2, CORIN, JHY, DLX4, LMO4, TMEM45A, MYO1A, PCDHA3, VN1R1, DAO, ZEB1, CARMIL3, SOX30, SULT1A3, ABCC11, COX20, TMPRSS4, MPL, CNGB1, SNCA, FAM181B, CCL26, ACOT12, VAX2, MYH4,
MS4A6E, LRRC15, RESF1, TMPPE, ROM1, TBX20, KIF4B, MUC22, CIMIP3, C1orf105, MST1, COQ10A, LAMB4, NCAPD3, CASR, RSAD2, IL3RA, ALG10B, EFCAB9, TMEM276, BRDT, RNF135, GPRC6A, SPMIP7, MYADM,
AKAP3, MAP3K5, ST6GAL2, F7, TNFRSF19, PPP1R11, RP1, CHRDL2, MS4A12, C8orf82, RCAN2, FOXE3, SMIM17, PLAGL1, GJB4, TMEM235, ZNF449, ARPC3, SLURP2, SELP, CXCR6, KCNJ11, SEMA6C, PNPLA1, ZNF623,
FZD1, PCDHGA3, ERN2, CNR1, BCL2L15, TUBB1, UGT1A10, NUTM2B, GBA3, RPN1, CIB3, NUTM2F, XCR1, DHFR2, HRH4, TLR7, MAP3K7CL, TRRAP, MFAP5, ENPP4, SCNN1G, TTC19, CYP2C18, STMN4, TAGLN2,
NHLRC4, B3GNT6, GJD2, SLC4A9, PCBP1, ICAM2, HGD, OOSP1, KIN, CLEC3A, SULT2A1, FAM177B, RRH, NUTM2G, TYROBP, GPR61, RD3, ASCC2, SCARA3, ACSL5, MMRN1, RAB6D, ANXA13, ADCY5, HES2,
GPR62, TTBK1, MUC6, TMEM271, CALM3, ELK1, PHF8, OTOS, XCL1, MARK4, ESYT1, IDI2, SLN, PIEZO2, BDKRB1, IRX3, SIRPB1, OR52P1, KLK6, TRIM74, GATA4, OR6A2, GJB3, MEIG1, ANGPTL8,
AADACL3, PRDM12, P2RY2, PADI4, DBH, MAJIN, ORM2, GOLGA6B, ELOVL5, C8orf89, SPINT2, COPG1, CIMIP2B, TDRD9, MAGEB1, POTEF, RBBP8NL, FOXP2, LOC114841035, CELA2A, PAX7, SLC26A4, C18orf63, KLHL33, MPIG6B,
CARMIL1, CPB2, SLC4A1, TSSK4

Silenced gene: FBXW9
